# Niclosamide (olamine)_CFPAC-1

Organism: Homo sapiens
Source: Harmonizome dataset Tahoe Therapeutics Tahoe 100M Perturbation Atlas
Set type: drug perturbation
Association: gene-drug perturbation associations by differential expression of gene following drug perturbation
Measurement: gene expression by RNA-seq

Niclosamide (olamine) perturbation in CFPAC-1 cell line (Tahoe Therapeutics)

Increased expression (100):
- FTH1 (ferritin heavy chain 1)
- SPTBN1 (spectrin beta, non-erythrocytic 1)
- HSP90AB1 (heat shock protein 90 alpha family class B member 1)
- FNDC3B (fibronectin type III domain containing 3B)
- FHIP1A (FHF complex subunit HOOK interacting protein 1A)
- PFKFB3 (6-phosphofructo-2-kinase/fructose-2,6-biphosphatase 3)
- CD2AP (CD2 associated protein)
- ITGA2 (integrin subunit alpha 2)
- MT2A (metallothionein 2A)
- MYH9 (myosin heavy chain 9)
- MT1X (metallothionein 1X)
- HIF1A (hypoxia inducible factor 1 subunit alpha)
- SPAG9 (sperm associated antigen 9)
- NAMPT (nicotinamide phosphoribosyltransferase)
- CCNL1 (cyclin L1)
- SMAD3 (SMAD family member 3)
- TGM2 (transglutaminase 2)
- NPM1 (nucleophosmin 1)
- UBA6 (ubiquitin like modifier activating enzyme 6)
- SLC5A3 (solute carrier family 5 member 3)
- RTN4 (reticulon 4)
- ASPH (aspartate beta-hydroxylase)
- AKAP12 (A-kinase anchoring protein 12)
- FAM13A (family with sequence similarity 13 member A)
- ADAM9 (ADAM metallopeptidase domain 9)
- TSC22D2 (TSC22 domain family member 2)
- PTPN14 (protein tyrosine phosphatase non-receptor type 14)
- AKAP13 (A-kinase anchoring protein 13)
- SLC2A1 (solute carrier family 2 member 1)
- TNIP1 (TNFAIP3 interacting protein 1)
- CTNND1 (catenin delta 1)
- PTPN12 (protein tyrosine phosphatase non-receptor type 12)
- APP (amyloid beta precursor protein)
- KRT18 (keratin 18)
- MACC1 (MET transcriptional regulator MACC1)
- CCNY (cyclin Y)
- KMT2E (lysine methyltransferase 2E (inactive))
- MEF2A (myocyte enhancer factor 2A)
- DCBLD2 (discoidin, CUB and LCCL domain containing 2)
- TANC2 (tetratricopeptide repeat, ankyrin repeat and coiled-coil containing 2)
- CLIP4 (CAP-Gly domain containing linker protein family member 4)
- FAM3C (FAM3 metabolism regulating signaling molecule C)
- DHX15 (DEAH-box helicase 15)
- INPP4B (inositol polyphosphate-4-phosphatase type II B)
- SNAPC1 (small nuclear RNA activating complex polypeptide 1)
- YTHDC1 (YTH N6-methyladenosine RNA binding protein C1)
- PDZD8 (PDZ domain containing 8)
- TOP1 (DNA topoisomerase I)
- TRIO (trio Rho guanine nucleotide exchange factor)
- ESYT2 (extended synaptotagmin 2)
- EHBP1 (EH domain binding protein 1)
- YBX1 (Y-box binding protein 1)
- ABI1 (abl interactor 1)
- ZNF292 (zinc finger protein 292)
- PPP1R15A (protein phosphatase 1 regulatory subunit 15A)
- RBPJ (recombination signal binding protein for immunoglobulin kappa J region)
- OGA (O-GlcNAcase)
- LOC112694756 (uncharaterized LOC112694756)
- HLA-C (major histocompatibility complex, class I, C)
- EEF2 (eukaryotic translation elongation factor 2)
- PHF3 (PHD finger protein 3)
- CD46 (CD46 molecule)
- MACF1 (microtubule actin crosslinking factor 1)
- NPEPPS (aminopeptidase puromycin sensitive)
- CLMN (calmin)
- RAB8B (RAB8B, member RAS oncogene family)
- TPM3 (tropomyosin 3)
- RAPGEF2 (Rap guanine nucleotide exchange factor 2)
- NHS (NHS actin remodeling regulator)
- GPRC5A (G protein-coupled receptor class C group 5 member A)
- KLF6 (KLF transcription factor 6)
- RNF149 (ring finger protein 149)
- ITGB1 (integrin subunit beta 1)
- LUC7L3 (LUC7 like 3 pre-mRNA splicing factor)
- PLEC (plectin)
- FLNA (filamin A)
- GSK3B (glycogen synthase kinase 3 beta)
- PNN (pinin, desmosome associated protein)
- SAMD4A (sterile alpha motif domain containing 4A)
- ANO6 (anoctamin 6)
- DSCAM (DS cell adhesion molecule)
- MYO5B (myosin VB)
- PDIA4 (protein disulfide isomerase family A member 4)
- BCL2L1 (BCL2 like 1)
- NOTCH2 (notch receptor 2)
- DSG2 (desmoglein 2)
- STRN3 (striatin 3)
- HOOK2 (hook microtubule tethering protein 2)
- HELZ (helicase with zinc finger)
- RAP2B (RAP2B, member of RAS oncogene family)
- DST (dystonin)
- MAL2 (mal, T cell differentiation protein 2)
- B4GALT5 (beta-1,4-galactosyltransferase 5)
- FBXL5 (F-box and leucine rich repeat protein 5)
- GPCPD1 (glycerophosphocholine phosphodiesterase 1)
- MAP1B (microtubule associated protein 1B)
- ATP1B1 (ATPase Na+/K+ transporting subunit beta 1)
- TMEM51 (transmembrane protein 51)
- RNF19A (ring finger protein 19A, RBR E3 ubiquitin protein ligase)
- NEK7 (NIMA related kinase 7)

Decreased expression (100):
- HLA-B (major histocompatibility complex, class I, B)
- EIF1 (eukaryotic translation initiation factor 1)
- GAPDH (glyceraldehyde-3-phosphate dehydrogenase)
- PTMA (prothymosin alpha)
- B2M (beta-2-microglobulin)
- TMSB10 (thymosin beta 10)
- TPT1 (tumor protein, translationally-controlled 1)
- MMP7 (matrix metallopeptidase 7)
- RPL35A (ribosomal protein L35a)
- IFI27 (interferon alpha inducible protein 27)
- FTL (ferritin light chain)
- IGFBP3 (insulin like growth factor binding protein 3)
- ISG15 (ISG15 ubiquitin like modifier)
- LCN2 (lipocalin 2)
- CP (ceruloplasmin)
- PLAT (plasminogen activator, tissue type)
- RPL23 (ribosomal protein L23)
- KRT19 (keratin 19)
- ACTG1 (actin gamma 1)
- HLA-A (major histocompatibility complex, class I, A)
- RPL31 (ribosomal protein L31)
- HSPA5 (heat shock protein family A (Hsp70) member 5)
- ZSWIM6 (zinc finger SWIM-type containing 6)
- RAB7A (RAB7A, member RAS oncogene family)
- RPS8 (ribosomal protein S8)
- SERPINA1 (serpin family A member 1)
- F3 (coagulation factor III, tissue factor)
- RPLP1 (ribosomal protein lateral stalk subunit P1)
- S100A6 (S100 calcium binding protein A6)
- S100A10 (S100 calcium binding protein A10)
- UBC (ubiquitin C)
- PKM (pyruvate kinase M1/2)
- GNAS (GNAS complex locus)
- RPS29 (ribosomal protein S29)
- VIM (vimentin)
- FBXO11 (F-box protein 11)
- CALM1 (calmodulin 1)
- TPM4 (tropomyosin 4)
- HMGA1 (high mobility group AT-hook 1)
- ANXA2 (annexin A2)
- TM4SF1 (transmembrane 4 L six family member 1)
- IFITM1 (interferon induced transmembrane protein 1)
- RPS25 (ribosomal protein S25)
- RPL34 (ribosomal protein L34)
- GNB1 (G protein subunit beta 1)
- INTS6 (integrator complex subunit 6)
- IER3 (immediate early response 3)
- CSTB (cystatin B)
- APOL1 (apolipoprotein L1)
- COXFA4L3 (cytochrome c oxidase associated subunit FA4L3)
- ZFP36L1 (ZFP36 like 1 zinc finger CCCH-type)
- RABGEF1 (RAB guanine nucleotide exchange factor 1)
- S100P (S100 calcium binding protein P)
- SLC38A1 (solute carrier family 38 member 1)
- RPS14 (ribosomal protein S14)
- IFI6 (interferon alpha inducible protein 6)
- MAP1LC3B (microtubule associated protein 1 light chain 3 beta)
- LAMB3 (laminin subunit beta 3)
- RPS24 (ribosomal protein S24)
- IFITM3 (interferon induced transmembrane protein 3)
- BCAT1 (branched chain amino acid transaminase 1)
- RPL37A (ribosomal protein L37a)
- S100A11 (S100 calcium binding protein A11)
- VDAC1 (voltage dependent anion channel 1)
- GFPT1 (glutamine--fructose-6-phosphate transaminase 1)
- HILPDA (hypoxia inducible lipid droplet associated)
- MUC5AC (mucin 5AC, oligomeric mucus/gel-forming)
- DTNA (dystrobrevin alpha)
- SACK1A (scaffolding CK1 anchoring protein A)
- PPDPF (pancreatic progenitor cell differentiation and proliferation factor)
- ERO1A (endoplasmic reticulum oxidoreductase 1 alpha)
- LDHA (lactate dehydrogenase A)
- LOC102724023 (glutamine amidotransferase class 1 domain containing 3B)
- EXT1 (exostosin glycosyltransferase 1)
- TIMP2 (TIMP metallopeptidase inhibitor 2)
- TMC5 (transmembrane channel like 5)
- HM13 (histocompatibility minor 13)
- RPS27A (ribosomal protein S27a)
- TMBIM1 (transmembrane BAX inhibitor motif containing 1)
- CIB1 (calcium and integrin binding 1)
- POLR2A (RNA polymerase II subunit A)
- TFF2 (trefoil factor 2)
- ASH1L (ASH1 like histone lysine methyltransferase)
- ABL2 (ABL proto-oncogene 2, non-receptor tyrosine kinase)
- BTG1 (BTG anti-proliferation factor 1)
- HSP90B1 (heat shock protein 90 beta family member 1)
- SP100 (SP100 nuclear body protein)
- BLZF1 (basic leucine zipper nuclear factor 1)
- ARIH1 (ariadne RBR E3 ubiquitin protein ligase 1)
- FUS (FUS DNA/RNA binding protein)
- SLC12A2 (solute carrier family 12 member 2)
- SCD (stearoyl-CoA desaturase)
- LRRFIP1 (LRR binding FLII interacting protein 1)
- STC1 (stanniocalcin 1)
- LMNA (lamin A/C)
- CD63 (CD63 molecule)
- MORF4L2 (mortality factor 4 like 2)
- NABP1 (nucleic acid binding protein 1)
- SQSTM1 (sequestosome 1)
- FAM107B (family with sequence similarity 107 member B)
